Organism: Homo sapiens
Source: Harmonizome dataset LINCS L1000 CMAP Chemical Perturbation Consensus Signatures
Set type: small molecule perturbation
Association: gene-small molecule associations by differential expression of gene following small molecule perturbation
Measurement: gene expression by L1000 assay

Decreased expression (1):
- AURKB (aurora kinase B)

Gene set: lansoprazole
A sulfoxide that has formula C16H14F3N3O2S. (Chemical Entities of Biological Interest Ontology, CHEBI_6375)
